LJP005 MCF10A 24H-mitoxantrone-10
Homo sapiens, Enrichr library LINCS L1000 Chem Pert

Set type: genes differentially expressed after treatment with a drug or compound
Resource: https://clue.io/

Up-regulated or higher (102):
ABCC3, ABLIM3, ADIRF, ANXA4, AREG, ATF3, ATM, BEX4, BIRC3, BTG1, BTG2, CAPG, CAPN1, CCND1, CCND2, CD9, CDKN1A, CFB, CFLAR, CLDN10, CRIP1, CTTN, CYP4B1, DDB2, DKK3,
DNAJB2, DUSP22, EHD3, EPHA3, FDXR, FEZ1, FGFR2, GOLGA8A, GOLGA8B, GPM6B, GSN, GUSBP3, H1-2, H2AC6, H2BC12, H2BC12L, H2BC5, HGF, HLA-DQA1, HLA-E, HSPB8, IDS, IER5, IFI27, IRF7,
IRF9, ISG15, ISG20, ITGA3, JAG1, KRT14, KRT19, KRT6A, KRT8, LAMB3, LOC100272216, LTB, LTBP1, MET, MUC1, MVP, MXRA5, NCF2, NMRK1, NPEPL1, ORAI3, PLXNB2, POLD4, PRAF2, PTN,
RABAC1, RASSF2, RGCC, RGS1, RPS27L, RPS4Y1, S100A4, SAT1, SDC4, SEL1L3, SESN1, SLC35E3, SLC67A1, SOX9, SPATA20, SPINT1, STAT1, TACSTD2, TNFRSF10B, TP53I3, TP53TG1, TRIM22, TRIM29, WDR45, WIF1,
YPEL5, ZMAT3

Down-regulated or lower (133):
- MYBL2 (MYB proto-oncogene like 2)
- SMC4 (structural maintenance of chromosomes 4)
- KIF18B (kinesin family member 18B)
- KIF4A (kinesin family member 4A)
- PHGDH (phosphoglycerate dehydrogenase)
- TRIP13 (thyroid hormone receptor interactor 13)
- BUB1 (BUB1 mitotic checkpoint serine/threonine kinase)
- RRM2 (ribonucleotide reductase regulatory subunit M2)
- SPDL1 (spindle apparatus coiled-coil protein 1)
- SMC2 (structural maintenance of chromosomes 2)
- ANP32B (acidic nuclear phosphoprotein 32 family member B)
- RRM1 (ribonucleotide reductase catalytic subunit M1)
- PLAT (plasminogen activator, tissue type)
- COTL1 (coactosin like F-actin binding protein 1)
- HOXC6 (homeobox C6)
- ATP1B1 (ATPase Na+/K+ transporting subunit beta 1)
- PRPF4 (pre-mRNA splicing tri-snRNP complex factor PRPF4)
- PLK1 (polo like kinase 1)
- IFRD2 (interferon related developmental regulator 2)
- AURKA (aurora kinase A)
- PLK4 (polo like kinase 4)
- CCNA2 (cyclin A2)
- PARP2 (poly(ADP-ribose) polymerase 2)
- KIF11 (kinesin family member 11)
- KIF20A (kinesin family member 20A)
- HJURP (Holliday junction recognition protein)
- RFC2 (replication factor C subunit 2)
- MCM4 (minichromosome maintenance complex component 4)
- PSAT1 (phosphoserine aminotransferase 1)
- PTTG1 (PTTG1 regulator of sister chromatid separation, securin)
- LMNB1 (lamin B1)
- CDKN2C (cyclin dependent kinase inhibitor 2C)
- VRK1 (VRK serine/threonine kinase 1)
- CDCA8 (cell division cycle associated 8)
- RHOBTB3 (Rho related BTB domain containing 3)
- ECT2 (epithelial cell transforming 2)
- CDKN3 (cyclin dependent kinase inhibitor 3)
- NCAPG2 (non-SMC condensin II complex subunit G2)
- KIF23 (kinesin family member 23)
- NEK2 (NIMA related kinase 2)
- TTK (TTK protein kinase)
- CDCA3 (cell division cycle associated 3)
- NUSAP1 (nucleolar and spindle associated protein 1)
- TROAP (trophinin associated protein)
- CENPU (centromere protein U)
- DEPDC1 (DEP domain containing 1)
- NCAPG (non-SMC condensin I complex subunit G)
- RFC3 (replication factor C subunit 3)
- DTL (denticleless E3 ubiquitin protein ligase adapter)
- ANP32E (acidic nuclear phosphoprotein 32 family member E)
- LBR (lamin B receptor)
- EXO1 (exonuclease 1)
- KPNA2 (karyopherin subunit alpha 2)
- PRC1 (protein regulator of cytokinesis 1)
- NEIL3 (nei like DNA glycosylase 3)
- CDC20 (cell division cycle 20)
- TMF1 (TATA element modulatory factor 1)
- PSPH (phosphoserine phosphatase)
- TOP2A (DNA topoisomerase II alpha)
- NREP (neuronal regeneration related protein)
- MCM6 (minichromosome maintenance complex component 6)
- SKP2 (S-phase kinase associated protein 2)
- ACSL1 (acyl-CoA synthetase long chain family member 1)
- AGPAT5 (1-acylglycerol-3-phosphate O-acyltransferase 5)
- FBXO5 (F-box protein 5)
- UBE2C (ubiquitin conjugating enzyme E2 C)
- HMMR (hyaluronan mediated motility receptor)
- TYMS (thymidylate synthetase)
- HMGB2 (high mobility group box 2)
- TMSB15A (thymosin beta 15A)
- CENPA (centromere protein A)
- TACC3 (transforming acidic coiled-coil containing protein 3)
- ATAD2 (ATPase family AAA domain containing 2)
- ASF1B (anti-silencing function 1B histone chaperone)
- RANBP1 (RAN binding protein 1)
- MAD2L1 (mitotic arrest deficient 2 like 1)
- RFC5 (replication factor C subunit 5)
- YKT6 (YKT6 vesicular SNARE protein)
- MCM10 (minichromosome maintenance 10 replication initiation factor)
- MKI67 (marker of proliferation Ki-67)
- KIF14 (kinesin family member 14)
- NPY (neuropeptide Y)
- FZD7 (frizzled class receptor 7)
- LYN (LYN proto-oncogene, Src family tyrosine kinase)
- DNAJC9 (DnaJ heat shock protein family (Hsp40) member C9)
- DLGAP5 (DLG associated protein 5)
- PBK (PDZ binding kinase)
- SPC25 (SPC25 component of NDC80 kinetochore complex)
- DDAH1 (dimethylarginine dimethylaminohydrolase 1)
- PDSS1 (decaprenyl diphosphate synthase subunit 1)
- FEN1 (flap structure-specific endonuclease 1)
- DONSON (DNA replication fork stabilization factor DONSON)
- CDC25A (cell division cycle 25A)
- CCNE2 (cyclin E2)
- OIP5 (Opa interacting protein 5)
- H4C3 (H4 clustered histone 3)
- CENPN (centromere protein N)
- CENPF (centromere protein F)
- CDC6 (cell division cycle 6)
- UBE2S (ubiquitin conjugating enzyme E2 S)
- TMPO (thymopoietin)
- PDLIM3 (PDZ and LIM domain 3)
- ZWINT (ZW10 interacting kinetochore protein)
- SHCBP1 (SHC binding and spindle associated 1)
- CKS1B (CDC28 protein kinase regulatory subunit 1B)
- CCNB2 (cyclin B2)
- CEP55 (centrosomal protein 55)
- FOXM1 (forkhead box M1)
- ESPL1 (extra spindle pole bodies like 1, separase)
- CDCA4 (cell division cycle associated 4)
- PRIM1 (DNA primase subunit 1)
- POLE2 (DNA polymerase epsilon 2, accessory subunit)
- NDC80 (NDC80 kinetochore complex component)
- TMEM97 (transmembrane protein 97)
- ASPM (assembly factor for spindle microtubules)
- CDK1 (cyclin dependent kinase 1)
- PIMREG (PICALM interacting mitotic regulator)
- CYP1B1 (cytochrome P450 family 1 subfamily B member 1)
- STMN1 (stathmin 1)
- TPX2 (TPX2 microtubule nucleation factor)
- GINS2 (GINS complex subunit 2)
- KIF15 (kinesin family member 15)
- NCAPH (non-SMC condensin I complex subunit H)
- BIRC5 (baculoviral IAP repeat containing 5)
- GTSE1 (G2 and S-phase expressed 1)
- UCHL5 (ubiquitin C-terminal hydrolase L5)
- LTF (lactotransferrin)
- MELK (maternal embryonic leucine zipper kinase)
- GINS1 (GINS complex subunit 1)
- CDK4 (cyclin dependent kinase 4)
- RACGAP1 (Rac GTPase activating protein 1)
- MCAM (melanoma cell adhesion molecule)
- DBF4 (DBF4-CDC7 kinase regulatory subunit)
